# Marrow Derived Bmdms Nicca GSE109287 1

Organism: Mus musculus
Source: Enrichr library RNAseq Automatic GEO Signatures Mouse
Set type: genes differentially expressed between conditions of a GEO RNA-seq study

Up-regulated or higher (250):
Gpr68, Mmp13, Myc, H1f6, Cyp4f16, Smad7, Mycl, Myo18b, Itgae, Epha3, Cfap43, Galnt12, Bcr, Ms4a3, Neurl1a, Hbb-bt, Avil, Gm4202, B4galt4, Septin1, Dut, Emp2, Sesn3, Il12rb1, Apol7e,
Fat3, Ybx3, Nkpd1, Fasn, Albfm1, Hmgb3, Cd34, Mpzl2, P2ry13, Dusp16, Cd300e, Vdr, Slc35g1, Ppp1r14a, Depp1, Gal3st1, Cpt1b, Plekhg5, Lrrk1, Rab39a, BC035044, Tmtc2, Sall2, Itga9, Traf4,
Ccnd1, 2900026A02Rik, Hmga1, Acot7, Cuedc1, Etv5, Ccl24, Pou4f1, Mnmip1, Dapk2, Slc22a23, Tcea3, Cebpe, Pecam1, Hip1r, Bcl2, Cxxc5, Pram1, Esr1, Uroc1, Ahr, Mex3b, Rtn4r, Smco3, Lpcat4,
Cd86, Asb2, Pak1, Tamalin, Htr7, Ciita, Sinhcaf, Pilra, Adamdec1, Ltb, Bcl6, Socs2, Opn3, Slco4a1, H2ac25, Tnfrsf13b, Apol10b, Sh3pxd2a, Marchf3, Padi2, H1f10, Adgrg5, Nanos1, Tnfrsf9, Ramp2,
Vars1, Klrb1b, Ahcy, Suox, Dmwd, Itpripl1, Pacsin1, Bend4, Unc5b, Hic1, Mri1, Gm11847, Spint1, Pafah1b3, Elovl6, Gimap1, Slc4a8, Kcnk6, Tcf24, Zfp282, Myo18a, Pgm2l1, Afap1l2, Tspan33, Fahd2a,
Ndrg1, Cad, Ddit4, Itga2b, Sema6d, Tbc1d4, Fads3, Ttc21a, Cep131, Ngp, Gm8221, Gm18537, Septin6, Tespa1, Eif1ad7, Grk3, Ca2, Eif1ad8, Nfatc2, Zbtb46, Slc7a5, Ky, Eif1ad3, Ccdc102a, AI413582,
Spns3, Pold1, Wdfy4, Lpar3, Aldh18a1, Prr5, Cnn2, Dusp6, Syt6, Tspoap1, Ppm1j, Lipg, Abcg3, Eefsec, Gm266, Sspo, Mylk, Zeb1, Mvb12b, Bex6, Kbtbd11, Myb, Rasgrp1, Trp53i11, Cystm1,
Bex3, Slco3a1, Lipe, Chtf18, Apol7c, Gfra2, Unc13d, Mb21d2, Ocstamp, Klrb1f, Panx1, Slc25a38, Eeig1, Dpp4, Akr1c13, Zfp366, Rasl12, A4galt, Dmpk, Pmepa1, Myl10, Pik3cg, Kctd14, Epop, Pgf,
Gcat, Jdp2, Swap70, Tspan2, Scin, Npm3, Tlr12, Cpa3, Nsmaf, Dscam, Npl, Fndc5, Neb, Vegfc, Spag11b, Nrm, Syt9, Septin3, Sesn2, Ikzf4, Tnfrsf18, Mmp9, Spint2, Fnbp1l, Cstdc4,
Rgs12, Wdr86, Tspan13, Cnp, Dkkl1, Tspan15, Scn3a, Bfsp2, Fgd2, Aif1, Lama5, Il1r2, Plac8, Celsr1, Tubb5, Eno3, Hes1, Pxdc1, Rtn1, Eipr1, Adam23, Gbp7, Nrarp, Tmem178, H4c17

Down-regulated or lower (250):
3830403N18Rik, Abcd2, Abcd3, Abhd5, Adcy3, Aldh6a1, Anxa1, Ap3s1, Aph1c, Apoc1, Arhgap24, Arhgap25, Arhgap6, Armcx3, Arsk, Asph, Atg5, Atp2b1, Atp6v0d2, Atp6v1a, Atp6v1b2, Atp6v1c1, BC005561, Bcam, Bet1,
Bex1, Bnip3l, Calm2, Cast, Cav2, Cblb, Ccdc169, Cd63, Cd84, Cerk, Chil3, Chil4, Cipc, Clec4a2, Clec4a3, Clk4, Cmbl, Col6a2, Colec12, Crebrf, Creg1, Creg2, Ctnnb1, Ctps2, Ctsh,
Ctss, Cyp4f18, Cyp4v3, D130007C19Rik, Dagla, Dennd4c, Dhrs3, Dio2, Dmxl2, Dnajb9, Dnajc3, Dnase1l1, Dram2, Dse, Dusp3, Ear1, Eef1a2, Eif1a, Eno2, Ercc6, Erhrt-ps, Etfbkmt, Fabp4, Fabp7, Fbxo30,
Fbxo32, Fbxw7, Fgd6, Flvcr1, Fn1, Fnip1, Fnip2, Fos, Fpgt, Fry, Gab1, Galc, Gdpd1, Gla, Glo1, Glo1-ps, Glt8d1, Gm10521, Gm11225, Gm11699, Gm14122, GM43796, Gm8810, Golph3l, Gpcpd1,
Gprc5b, Grk5, H2-T24, Hmga1b, Hpse, Hsp90b1, Hspa5, Idh1, Igf1, Il1r1, Il7r, Impact, Kcnn3, Kctd12b, Klf10, Klf9, Klhl24, Klhl9, Lgmn, Lhfpl2, Lims2, Lipn, Lrrc8b, Lyst, Map4k5,
Mapk6, Mapre3, Mcf2l, Mcoln3, Hgf, Metrnl, Mgam, Mgst1, Mindy1, Mitf, Mmp19, Mmut, Mpeg1, Mrap, Mrtfb, Mtm1, Mtrfr, Myo5a, Naip6, Nanog, Nceh1, Nck1, Ncoa4, Neurl2, Nid1,
Npy, Oit3, Osbpl9, P2ry10b, Pcyox1, Pcyt1a, Pdp1, Pfkfb4, Pgap1, Pira1, Pirb, Plekhf2, Plekhg1, Plekhm1, Pls3, Pltp, Pon2, Pparg, Prkci, Pros1, Prune1, Ptger2, Rab9, Rap2b, Rasa3,
Rbms3, Reps2, Retnla, Ric1, Rnft1, RP23-145I16.3, Rragd, Sack1f, Samd8, Sat1, Sel1l3, Senp2, Serpinb6a, Sgk1, Sgms1, Sh3glb1, Shc2, Sirpb1b, Sirpb1c, Slc17a5, Slc18a1, Slc25a32, Slc27a6, Slc36a1, Slc36a4,
Slc37a2, Slc8b1, Slco2b1, Smap2, Smpdl3a, Snx27, Snx7, Soat1, Socs6, Xdh, Sox9, Sphk1, Srsf12, Stom, Stxbp5, Tars3, Tent5c, Ticam2, Timp2, Tlr7, Tlr8, Tmcc1, Tmem140, Tmem165, Tmem87b,
Tnfrsf23, Tpcn2, Trem2, Trf, Tspan7, Ttc33, Ugp2, Ulk4, Vamp4, Vash2, Vill, Vmp1, Wdr91, Wsb1, Wwp1, Ypel2, Zbed6, Zeb2, Zfand5, Zfp518a, Zfp655, Zfp704, Zfp874b, Zfp9, Zrsr2-ps1

Study: GSE109287
